Profilling Vitro-Primed Rodentium-Specific Caspase-1 GSE141062 1
Mus musculus, Enrichr library RNAseq Automatic GEO Signatures Mouse

Study: GSE141062
Set type: genes differentially expressed between conditions of a GEO RNA-seq study

Up-regulated or higher (250):
6330409D20Rik, 6430548M08Rik, 9430025C20Rik, AC132444.6, Acat3, Adcy6, Adgrl1, Ak1, Als2cl, Amn1, Anapc11, Ap1s3, Apoc4, Asb13, Asb5, Ass1, Atp6v0a1, B4galt3, Bbip1, BC003331, BC024978, Btnl7-ps, Bud23, Cacnb1, Capn11,
Carmil2, Casp6, Ccdc77, Ccnb2, Ccnd3, Ccne1, Cdcp1, Cdkn2c, Cdr2l, Cep152, Chd3, Chek1, Chil3, Cog4, Colec12, Cpne9, Cpt1b, Csf2ra, Csrp1, Ctsh, Ctu2, Cygb, Dennd10, Dhfr, Dnah8,
Dnajc7, Dnase1l3, Drc1, Dscc1, Dzip1, E2f2, E2f8, E4f1, Efr3b, Eny2, Epha2, Eps8l1, F830016B08Rik, Fadd, Fam229b, Fam240a, Fbxo5, Fgd4, Flt3l, Fmo1, Fut7, Gbp11, Ggcx, Gm10146, Gm10182,
Gm10273, Gm10780, Gm13204, Gm14410, Gm14411, Gm14730, Gm15428, Gm16184, Gm16209, Gm16409, GM17615, Gm20518, Gm20589, Gm20708, Gm21981, Gm21992, GM28372, Gm28374, Gm3052, Gm3739, Gm37515, Gm42669, Gm42715, GM42742, Gm42878,
Gm4294, Gm43960, Gm44715, Gm4707, Gm4847, Gm4925, Gm5316, Gm5620, Gm5970, Gm6863, Gm7336, Gm8116, Gm9522, Gm9531, Gmip, Golga1, Gpt2, Grm5, Gsn, Gvin-ps6, H2ac18, Hivep3, Hmg20b, Hmgn2, Hmgn2-ps1,
Htr1b, Il1rl1, Il5ra, Intu, Izumo1, Jcad, Kcnd1, Kcnk5, Kif5a, Kifc2, Lpp, Sap25, Luc7l3, Luzp1, Mad1l1, Matn2, Mbd6, Mei4, Miga1, Mink1, Mplkipl1, Mthfs, Mtmr7, Nlrc3, Noct,
Nol3, Nsl1, Nup210l, Nutf2, Oas1b, Oas3, Onecut2, Or51ab3, Parp11, Pcdhga11, Pdlim4, Phlda3, Pla2g4f, Pld2, Pnpla6, Pnpo, Ppic, Ppp1r3f, Prkcz, Prss55, Ptpn13, Ptpn3, Rbm4b, Rec8, Reg2,
Rin1, Rmi1, Rnaseh2b, Rnaset2a, RP23-281F13.1, RP23-325D10.3, Rpl17-ps10, Rpl19-ps11, Rpl39l, Rrp36, Rrp7a, Rsu1, Samd1, Sema6d, Septin8, Sesn2, Sgip1, Sgsm1, Slc12a9, Slc15a2, Slc24a5, Slc25a37, Slc26a6, Slc2a4rg-ps, Slc38a6,
Slc38a7, Slc7a8, Socs2, Stc1, Stc2, Stx1a, Supt7l, Syt1, Syt12, Tacc2, Taf9, Taok2, Tbc1d16, Tcaf3, Tepsin, Tle1, Tlr1, Tmem181a, Tmem63b, Tmem65, Tmie, Tns3, Trafd1, Trav14-1, Trav2,
Trav3-1, Trav9d-4, Trbv19, Trim16, Trim26, Trmt1l, Tspan33, Tspoap1, Tyms, U2af1l4, Usp49, Uty, Vasn, Vmn1r58, Vrk1, Wdfy3, Wdr31, Xaf1, Rad51, Yeats2, Zfp458, Zfp511, Zfp532, Zfp579, Zhx3

Down-regulated or lower (250):
Kit, Plekhf1, Btaf1, Ssh2, Pycard, Akt3, Cerk, Prr5, Elk3, Hipk2, Etnk1, Trav6-4, Gm9892, Daglb, Golph3, Rilpl2, Kcnh5, Zfp874a, Rnf11, Eng, Gm4204, Gm29094, Eloa, Sult4a1, Cd9,
Ngly1, Lekr1, Dmbt1, Gm4366, Trbv26, Gpr141, Khnyn, Cd38, Gm5537, Fcgbp, S100a14, Slc37a2, Gm13597, Trav6d-3, Rubcnl, Slc28a2b, Ighg1, Hipk3, Efr3a, Atmin, S1pr2, Ppp1r15a, Apol7e, Gm10293, Zfp993,
Tgif1, Cpm, Gm15429, Chsy1, Rps6ka3, Sms-ps, Gimap4, Itpkc, Trbv15, Ofd1, Klrb1c, Map3k4, Nrtn, Gm21985, Gm10163, Ccdc126, Dyrk2, Tent5c, Gm10175, Pank3, Il21r, Slx1b, Pde4a, Ube2g1, Arhgap15,
Hs3st3b1, 2810047C21Rik1, Mpst, Zscan10, Itgb4, Eepd1, Sort1, Tgfbr2, Mbtps2, Itga4, Tle3, Stk24, Gimap7, Mylip, Zfp53, Gm20775, Trbv14, Gm14633, Btg1, Gm3558, Trf, Btbd1, Adipor1, Pam16l, Rps16-ps2,
Cacul1, Dap, Thtpa, Fuca2, Zswim6, Gm6710, Arfip1, Tmem69, Ptpn21, Dnajc12, Ehd1, Gm12397, Speer1g, Pals1, Pde2a, B4galt4, Ctla4, Gm26566, Ppp1ccb, Angptl4, Xrn2, Ifit1bl1, Rpl14-ps1, Gm14586, Ap3s1,
Bace2, Jak1, AC139131.1, Unc119b, Zdhhc20, Ipcef1, Snapin, Zdhhc13, Zfp759, Upp1, Rab11fip1, Id2, Gm5819, Tshz1, Gm44790, Gpr183, Myo5c, Gm28557, Acsf2, Zfp568, Gzme, Tob1, Dgat1, Rps3a3, Pde7a,
Stk32c, B4galnt2, Rps8, Tagap, 5031439G07Rik, Ccl5, Smpdl3a, Ide, Il17f, Dhtkd1, Gimap6, Srgap3, Gm28035, Gm20422, Ten1, Fam117b, Pde4b, Actn1, Sntb1, Erbb2, Gm12693, Inpp5f, Fgfbp3, Trav6-1, Znrf2,
Rnf157, Insrr, Pcsk1, Txnip, Trim34a, Ubald2, Jmy, Acsl4, Lsm7, B4galnt4, Sytl2, Rwdd2b, Arnt2, Rps6-ps4, Gfi1, Cxcr6, Hmgn2-ps, Rpl17-ps5, Utrn, Gm10233, Polr1has, Ptger2, Trbv16, Prrt1, Pgm2l1,
Vamp4, Cd101, Rpl5, Gm9761, Oxnad1, H2-T11-ps, Frs2, Casp1, Zfp354c, Spryd3, Emb, Pear1, Lag3, Gimap9, Tmem123, Rpl30-ps10, GM20721, Gm9320, Hvcn1, Rb1cc1, Tspan3, Map3k14, Thra, Ypel3, Odc1,
Oaz2, Thada, Ttc28, Dyrk3, Dynlt3, Amh, Evi5, Kctd12, Nfatc3, Junb, Ptpn4, Ulk2, Ctdsp2, Trbv30, Paqr5, Selenop, Nanp, Srxn1, Sdcbp, Il12rb2, Pcmtd1, Tpm3-rs7, Ret, Ticam2, Gpr162
